Organism: Homo sapiens
Source: Enrichr library LINCS L1000 Chem Pert
Set type: genes differentially expressed after treatment with a drug or compound
Resource: https://clue.io/

Up-regulated or higher (38):
ALDH6A1, UCP3, APC, LRPAP1, IPPK, CA14, ZNF93, PLA2G2E, CTSL, GNAT1, SNHG20, IL27RA, KLHL27, IGLV6-57, MOG, GRM4, CDKN2D, LETM1, INF2, PRR5, H2BC8, PDE4DIP, ZNHIT1, ZPBP, ZRSR2,
JPT2, GHRHR, ITGB5, KIAA0894, PROS1, TAF1D, IL17RC, CASP6, ALG12, P2RY13, GOLGA2, ITGB6, PRY

Down-regulated or lower (64):
- DUSP3 (dual specificity phosphatase 3)
- MYL9 (myosin light chain 9)
- CATSPERZ (catsper channel auxiliary subunit zeta)
- TIMM17B (translocase of inner mitochondrial membrane 17B)
- CRYBB1 (crystallin beta B1)
- SBSPON (somatomedin B and thrombospondin type 1 domain containing)
- CD86 (CD86 molecule)
- KNOP1 (lysine rich nucleolar protein 1)
- KIFBP (kinesin family binding protein)
- VPS51 (VPS51 subunit of GARP complex)
- UBE3B (ubiquitin protein ligase E3B)
- CGREF1 (cell growth regulator with EF-hand domain 1)
- LAGE3 (L antigen family member 3)
- SNCA (synuclein alpha)
- CREBL2 (cAMP responsive element binding protein like 2)
- ATP6V1D (ATPase H+ transporting V1 subunit D)
- DSN1 (DSN1 component of MIS12 kinetochore complex)
- ANKRD36BP2 (ankyrin repeat domain 36B pseudogene 2)
- BHMT2 (betaine--homocysteine S-methyltransferase 2)
- CHMP6 (charged multivesicular body protein 6)
- ATRN (attractin)
- ALDOA (aldolase, fructose-bisphosphate A)
- ADRA1A (adrenoceptor alpha 1A)
- C6orf62 (chromosome 6 open reading frame 62)
- ADGRE5 (adhesion G protein-coupled receptor E5)
- OXCT1 (3-oxoacid CoA-transferase 1)
- DTNB (dystrobrevin beta)
- DPY19L2P2 (DPY19L2 pseudogene 2)
- ADGRB1 (adhesion G protein-coupled receptor B1)
- GABRG2 (gamma-aminobutyric acid type A receptor subunit gamma2)
- C1QL1 (complement C1q like 1)
- GRK3 (G protein-coupled receptor kinase 3)
- CES3 (carboxylesterase 3)
- DNAJC9 (DnaJ heat shock protein family (Hsp40) member C9)
- PIP4K2B (phosphatidylinositol-5-phosphate 4-kinase type 2 beta)
- AKR1B1 (aldo-keto reductase family 1 member B)
- CLTCL1 (clathrin heavy chain like 1)
- ERLIN1 (ER lipid raft associated 1)
- CRIPT (CXXC repeat containing interactor of PDZ3 domain)
- CASP3 (caspase 3)
- BAHD1 (bromo adjacent homology domain containing 1)
- ESRRA (estrogen related receptor alpha)
- GUCY1A2 (guanylate cyclase 1 soluble subunit alpha 2)
- C19orf53 (chromosome 19 open reading frame 53)
- PTK2 (protein tyrosine kinase 2)
- ARL1 (ARF like GTPase 1)
- ITGB3BP (integrin subunit beta 3 binding protein)
- EED (embryonic ectoderm development)
- IL16 (interleukin 16)
- AMH (anti-Mullerian hormone)
- CCND3 (cyclin D3)
- ANXA11 (annexin A11)
- SLC35F6 (solute carrier family 35 member F6)
- CALR (calreticulin)
- ADRB2 (adrenoceptor beta 2)
- AMD1 (adenosylmethionine decarboxylase 1)
- QTMAN (queuosine-tRNA mannosyltransferase)
- CDC25A (cell division cycle 25A)
- BUB1 (BUB1 mitotic checkpoint serine/threonine kinase)
- FOLH1 (folate hydrolase 1)
- CIAO3 (cytosolic iron-sulfur assembly component 3)
- CNOT4 (CCR4-NOT transcription complex subunit 4)
- JMJD6 (jumonji domain containing 6, arginine demethylase and lysine hydroxylase)
- C1QBP (complement C1q binding protein)

Set: CPC014 VCAP 24H-hy-10044-10.0
